Loperamide-47 mg/kg in CMC-Rat-Intestine-1d
Rattus norvegicus, Enrichr library DrugMatrix

Set type: genes differentially expressed in rat or human cells and tissues after a compound
Resource: https://ntp.niehs.nih.gov/drugmatrix/

Up-regulated or higher (268):
Abcb6, Abcc2, Abhd2, Abhd8, Abi1, Acaa1b, Acaa2, Acadl, Acadm, Acox1, Acp6, Acsl5, Acta2, Ada, Agpat1, Agrn, Ak3, Akr1a1, Akr1b15, Akr7a3, Ankrd13c, Anpep, Ap2m1, Apoa1, Apoo,
Aqp7, Arfgap3, Arhgap27, Arid2, As3mt, Asic3, Atosb, Atp2b1, Atp5mc2, Atp5mf, Atp6ap2, Baat, Bkgd, C1qbp, C5h1orf210, Camk2b, Ccnd2, Ccnt2, Cd74, Cdc42, Cdc50b, Cdhr5, Cdip1, Cdk11bl1, Cdr2,
Ceacam1, Ceacam9, Cfl1, Cgref1, Chst10, Cideb, Cipc, Cisd3, Cldn3, Cldn7, Clta, Cox5a, Cr1l, Ctss, Cycs, Cyp17a1, Cyp3a18, Cyp3a9, Cyp4b1, Cyp4f6, Dcn, Decr1, Dgat1, Dgat2, Dnpep,
Dpp4, Dsp, Dyrk2, Si, Eef2, Ehd1, Enpep, Enpp3, Ephx1, Eps8, Espn, Etfb, Etnk1, Ezr, Fabp1, Fabp2, Fam162a, Fbxl5, Fcgrt, Fem1b, Fh, Fhip2a, Fmo5, Fos, Furin,
Fzd5, Galnt2, Gchfr, Gda, Ghdc, Gipc2, Gmfg, Gsta2, Gstp1, Hadh, Hand1, Heph, Hmga2, Hsd17b2, Ibsp, Ifngr1, Ints13, Ip6k1, Itgb4, Itprid2, Jtb, Jup, Katnbl1, Kcna2, Kdelr1,
Kdelr2, Klc4, Klf4, Lamp1, Ldha, Ldhal1, Lgals3, Lrba, Lrpprc, Lypla2, Macroh2a1, Maf, Maob, Mapk6, Mavs, Mcrip2, Mdh2, Me1, Mpp1, Mrps5, Msl2, Mtarc2, Muc2, Mxd4, Ndel1,
Ndufa3, Ndufs7, Ndufv2, Nedd8, Nherf1, Nme2, Nomo1, Numb, Optn, Pabir1, Pafah1b1, Papss2, Pck1, Pdlim1, Pgam1, Pgap6, Phospho1, Pitpnm1, Pklr, Plaat3, Plac8, Plec, Plin3, Pmm2, Pmp22,
Ppm1a, Ppp2r5c, Ppp3r1, Prr13, Prr15, Prxl2b, Psmc1, Tep1, Ptgr1, Pts, Pttg1ip, Rab11a, Rab24, Rab8b, Reep6, RGD1564906, Rhog, Rnasel, Rnf128, Rpl29, Rpl32, Rps8, Rrp7a, S100g, Scarb1,
Sdcbp, Sec31a, Secisbp2l, Serpini2, Sgta, Shmt2, Slc13a2, Slc15a1, Slc16a3, Slc20a1, Slc22a18, Slc25a3, Slc25a45, Slc2a2, Slc2a5, Slc31a1, Slc35c1, Slc39a4, Slc3a1, Slc3a2, Slc40a1, Slc44a4, Slc4a4, Slc5a1, Slc6a8,
Slc7a7, Smad5, Sod2, Son, Xdh, Sptbn1, Src, Srrm2, St14, Stap2, Stradb, Stt3b, Sulf2, Sult2b1, Supt16h, Swi5, Tagln2, Tbce, Tfg, Tgoln2, Timm8a1, Tln2, Tm4sf4, Tmbim6, Tmem263,
Tmem50a, Tnfsf12, Tnip1, Top1, Tpt1, Trak1, Trpv6, Tsc22d4, Ttyh3, Tuba1b, Ubqln4, Ucp2, Unc5a, Uqcrh, Vamp4, Vegfa, Zfp36, Zg16

Down-regulated or lower (332):
Igfbp3 Gstt3 Fgf9 Rpl23 Psmd3 Btf3 Rnase4 Hrg Map4k3 Rps3a Gadd45a Myadm Tmem147 Vim Azi2 Immt Ciao2a Higd2a Myh11 Mal2 C1h11orf98 Guk1 Uxt Tyrobp RT1-Da
Dlat Rpsa Stard7 S100a16 Npc2 Snw1 Txnip Canx Sycn Wdr1 Tmpo Pitpnb Rnpep Ntmt1 LOC120102456 Postn P4hb Uhrf2 Prap1 Txndc12 Cpa1 Kiaa1191 Pcbp1 Tpm2 Tns1
Gem Zfp260 C13h1orf116 Cstb Lage3 Aoc3 Mrpl41 Ppp1ca Uqcrc2 Zfand6 Gars1 Sparcl1 Ddx27 Sec11a Bsg Col6a3 Dram2 Ran Pla2g1b Pdcd6ip Lad1 Mrps23 Mrpl53 Tubb4b Ncln
Tomm20 Nudt21 Rpl39 Eif4a1 Tnc Scn7a Cox7b Ube2b Mrps24 Prdx4 LOC120101643 Tmem100 Ppp1cb Sephs2 RGD1563521 Epcam Tfrc Timm23 Mtch2 Anxa1 Ppie Chchd3 Mrpl15 Babam2 Rpl12
Scoc Sypl1 Paxip1 Gpx2 Bcas2 Txn1 Exosc5 Sar1b Arf4 Tagln Cops9 Bmal1 Cand1 Gdi2 Mbd3 Hspe1 Txndc15 Trir Naxd Pop5 Ndufb8 Sf3b2 Srsf11 Rarres2 Pdlim3
Hspa8 Grpel1 Tmed2 Tacr1 Aldh3a2 Prp2 Rps19 Ms4a7 Chmp5 C1galt1c1 Tfam Sub1 Hnrnpm Mrfap1 Prdx1 Dctpp1 Pef1 Cnn1 Ptpn18 Upp1 Adh1c Hikeshi Manf Ndufb11 Smim7
Cbfb Pisd Sc5d Ube2j2 Laptm4b Sft2d1 Serbp1 Emc3 Atp5po Rpl10a Cs Egln1 Atp5f1a Htra1 Lamtor2 Cav1 Tspan8 Pfdn5 Hspa5 Mgst1 Mrps35 Pmpca Calm2 Rbbp7 Arpc1a
Wdr83os Selenof Cxcl12 Vdac2 Tcp1 Scn4a Eif5 Ephx2 Sert1 Ugdh Plcg1 Tmem223 Memo1 Mrpl9 Ahcy Nptxr Anp32e Ube2v2 Sfpq Ndufb10 Sdf2l1 Rnps1 Slc38a2 Pnp Clps
Tspan3 Serf2 Suclg1 Mmp2 Dnajc15 LOC100910973 Afg3l2 Hpgd Pnrc2 Comt Bzw2 Timm13 C18h18orf32 Atp1b1 Rnf114 Igfbp5 Rab5if Hopx Tmem14c Psmb10 Rpl6 Acy1 Rbm39 Mrps7 Ddx50
Adora3 Pole4 Gspt1 Trap1 Glod5 Ankmy2 Cul3 Dhrs11 Nubp1 Bola3 Rpl10 Mrpl28 RGD1561181 Atp6v1c1 Pigr Actl6a Vps29 Cnot8 Smim14 Mpc1 Rps11 Tmlhe Eef1b2 Mrps25 Anapc11
Zfp36l1 Tbca Psmd4 Ltbp4 Sirt7 Metrnl Prelid1 Tff3 Atp6v1a Pkig Hnrnpa1 Fblim1 Snx33 Ndufb5 ELA2 Mgat2 Atp5mc3 Rps20 Bpnt1 Cdh17 Timm10 Cela1 Tmem176a Cnih4 Hipk1
Mrpl16 Jchain Polr2f Akr1c14 Acss2 Septin4 Ddc LOC366772 Cope Cpb1 Cops4 Lyz2 Dstn Eif2s1 Tff1 Snx3 Emc2 Vmp1 Mrps33 Nlgn2 Csrp1 B3GNT1 Ctla2a Pfdn1 Maf1
Atp6v0b Puf60 Dnd1 Acadvl Rtl8a Cmbl G3bp2 Fhl1 Dlg1 Kansl1l Phb2 Pacc1 Sparc LOC685548 Ubl3 Plrg1 Cept1 Psmb7 Rab11b Tmt1a Skap2 Col18a1 Slc34a2 Ccz1 Kgd4
Hprt1 C1qc Btbd1 Psmb3 Cdc50a Slco2b1 Mrps12
